Silenced gene: GRHL1
Species: Homo sapiens
Database: CM4AI KOLF21J CRISPRi Gene Perturbation Atlas, Harmonizome

Up-regulated genes (253):
CELA3B, SLC22A25, KIF19, UBE2T, PCDH12, H3-7, TMPRSS11E, ATPAF2, DENND2B, ADAMTS4, PGBD4, PCDHB8, PRRT4, GALR2, EFCAB12, TAS1R3, PCDHGA12, SLC12A1, TEKT5, AKR1C2, FZD9, C13orf46, NXPE4, MCHR1, RESF1,
CFAP299, KIF2B, MEIOB, TMEM132D, CABP4, GATA3, BSX, OXGR1, BOD1, RTL8B, DLGAP1, PIH1D2, ZNF132, HSD3B7, SPINK1, FCN1, IDI2, HES5, ASB5, FPGS, SGCD, CDKN2A, CHD5, KCNJ8, ALK,
ARID3C, PTH, AP3S2, XKR4, LRCH2, EPGN, CRHBP, MYLK2, GBA1, SP6, TECRL, QRFP, PCDHB11, MRC1, PDE3B, KHK, DNAH6, KY, ZNF540, LRRC10B, LVRN, SPINK6, PCDHGC3, FAM177B, BTBD16,
PLN, KIAA2012, HBA2, AGAP2, AQP8, SIT1, SSTR5, MLYCD, TNFRSF6B, SBK2, RCN2, GALP, GPR149, CYP2E1, ACKR1, OTP, IDH2, NPPA, TMEM40, TADA2B, CYTIP, GNPDA2, TCF24, OR2A1, SCEL,
SIDT1, SLC25A34, PGBDF, P2RY13, DNASE2, RWDD2A, TRIM15, ELMOD3, TEX36, CD300LF, NKPD1, S100A2, APMAP, WRAP73, TIMM10B, SLITRK2, TNFSF13B, MMP3, S100B, SEPHS1, APBB1IP, SNAI2, MYF6, TNN, LRGUK,
PEBP1, VCX, FSCN1, GAL3ST2, ISCA1, APOH, MRPL52, CYP4B1, GLUD2, NOTCH2NLB, SYNGR4, OPN3, CD28, IGFL4, SELP, RGCC, PDIA2, WNT16, SGSM3, SLC52A1, CHRNG, SLAMF7, EPN3, SIGLECL1, DOLPP1,
HIPK1, FITM1, QNG1, ZNF766, ATOH7, PTPRC, LDHA, VSIG10L2, SLCO2B1, BTNL8, CDK5R2, PNLDC1, NKX3-2, B3GNT6, FHIP2B, TMEM179, GRP, VEGFD, CELF3, NFAM1, ARL5C, UHMK1, SMC6, GPR146, SPNS3,
PTCHD4, GCNT3, CLP1, LDOC1, ACTR3C, H4C15, FGR, UBE4A, KCND3, ECEL1, ABCC9, MOS, TNFRSF9, CFAP276, KCNS1, ADIPOR1, SLC2A12, PCDHGA9, FAM90A26, TEX12, UPK1A, SPG21, SPMIP1, GSG1L2, TSPAN8,
NPY2R, SIAH3, VWA3B, C19orf12, OR2A14, CH25H, ZNF878, STX11, GLOD5, GATA6, EXTL1, UGT2A1, ICAM1, HK3, PNMA6F, C3, PPP2R1A, SMIM35, SMPD3, PADI1, HS3ST5, BSND, CEMIP, GPRASP3, PLET1,
CCDC154, SCNN1B, MATCAP2, PXT1, VSTM1, GNL1, DGAT2, LRTM1, DDX11, HIC1, FDPS, TRPV2, ARL8B, PDXK, CLDN5, GJC2, OTOP1, PSG3, NSUN5, SFTPB, TMEM35A, TMPRSS12, EYA4, LSP1, MARCHF5,
RAX, FBXO38, DNAJB13
